# HNRNPL (DataSet_02_96)

Organism: Homo sapiens
Source: KnockTF
Method: differential expression after knockdown or knockout of a transcription factor or cofactor; direction is not given

Most changed genes, in the source's order (500):
SNORD22, SNORA24, MIA, CHST11, HSD3B2, SH3GL2, LSAMP, CNDP1, SLC26A4, IL16, LOC100133920, CDC42EP3, MUC5B, GSTM5, HLA-DOB, TKTL1, HOXD3, ENTPD1, MUC12, H1-4, LRATD1, NEBL, RAB38, EYS, CTRB2,
ESRP1, ATRNL1, PI15, NSD1, SLC1A3, ITGBL1, COX4I2, PKD1L1, FAM81A, CHI3L1, TYRP1, PACRG, LAMA4, CRISPLD1, EPB41L4A, ST18, WNT10B, FUT1, MAGEA9B, SRI, TREM1, TMEM200A, DNAH6, SLC1A1, RSAD2,
ADH1B, H2BC13, ADH1C, H3-5, BAAT, WNT5B, MEG3, ESPNP, UCHL1, DCT, ULK2, SLCO1A2, H2AC19, HS3ST3A1, NPW, TTLL9, TENT5C, CPA2, ATP2C2, ARHGAP28, CNGA4, LPO, CD300C, ELMO1, UGT2B4,
TP63, CDH17, ABCA9, MARVELD1, FSTL5, GFAP, SAP25, H2AC15, CEACAM22P, TLL2, PMEPA1, MYOF, SLC10A4, RSPH10B, CAGE1, LEP, LILRA4, ACTL8, HLA-DQB1, PRR7, MYH7B, BTN1A1, H3C2, FABP6, KIF6,
NPB, TMEM212, HTR1D, PTPRN, GC, TAGLN3, SASH3, CBFA2T3, PIWIL4, ADCY10, MUC4, ANO4, GNA14, C2CD4A, TMEM278, CYP26B1, BLK, VXN, TRAF3IP3, IPCEF1, MAG, GRAMD2A, PRR18, FGFBP2, ADAM2,
PDE8B, SLC45A2, GABRR2, IYD, HHATL, SLC45A4, GRIK5, IRAG2, WIPF3, PRR5L, PCNX2, HECW2, ANK3, PRDM8, RETREG1, ASB11, GIPC3, SHC4, FPR3, SBSN, RTL9, TSPAN32, CPLX1, ZNF648, DENND2A,
PSG2, SNX15, FA2H, PDZRN3, PLPP2, GOLGA6A, CPA6, CPEB1, EVPLL, SNORA71B, ADORA3, CELA3A, H2AC17, TCN1, TSSK4, CDHR1, NCAM1, NACA4P, CPA4, MPO, SIDT1, FYB1, CELF4, GUCY2F, WIPF1,
KLHL29, TSHZ3, SACK1C, AOAH, DKK2, GRHL3, KCNJ9, KNDC1, C1QTNF4, ADIG, ASCL2, GLRA4, CGB7, MDS2, FBXW10B, TNFSF12-TNFSF13, TULP2, FAM151A, GCNA, LHFPL5, AHNAK2, CPA5, AKR1C4, DSG1, SPOCK1,
FPGT-TNNI3K, SAMD12, FASLG, IGSF9B, TP53AIP1, HSPB6, ALOX5, SERPINA12, TIGIT, ZBTB7C, SPATA31J1, GPR162, HOXB7, DGCR5, P2RX3, CHD5, IRGM, HMGCS1, ADCY3, SLC5A11, FCRLB, MZB1, GREM2, CFHR1, HTR3B,
OBSCN, HNRNPL, PHLDA2, LNX1, FOXP2, LRGUK, MMP25, TNFRSF9, OSBPL6, ZFHX4, CDH23, MAK, NPR3, GPD2, C1orf21, KLF2, COL5A1, SH3BP5, DSC3, PLCE1, NTN5, TIAM1, PPP2R2B, ACE, CD200R1,
MINAR1, SH3RF3, CSF1R, CLCNKA, MYH6, DNM3, SAMD5, UGT1A10, PCDHA11, METTL27, CRABP2, LTB4R, CORIN, SLC26A7, TMEM229B, NOX3, EGFL7, ST8SIA5, ACR, IRF6, ABHD12B, SRPK3, COL14A1, LIME1, MSMP,
SCAND1, HES2, PLSCR5, USH1C, NTS, HDX, KRT15, FAM99A, CAMK2B, PHACTR1, IL5, GABPB2, KAAG1, LOC389332, TRIM40, ENKUR, GLOD5, PCDHGC3, APC2, CCR7, PPP1R1B, SLC1A7, DDI2, C6orf52, GRAMD1B,
ANKRD44, CDH6, RBMS3, TLCD3B, KLRF1, CABP1, LRRC56, HEYL, GPR156, DACT3, C9orf57, TAF9B, SKAP1, ZNF418, ITGA5, MMP3, LTB4R2, HOXA10, RGS11, SLC43A3, LOXL1, FAM131C, TJP3, RASSF5, PDE1A,
NFATC1, SIGLEC7, LOC100132077, OTOAP1, HBQ1, DLX3, TYROBP, SLFNL1, RASA3, PDCD1, ACSM2A, CER1, AMOTL1, SMPD3, SCN7A, SCHIP1, LILRA2, AMOT, RLN1, JUNB, CLEC2L, TSPAN1, STRC, MMP23B, PRKAR2B,
LAMC2, MGLL, VSX1, SNPH, ITGB8, CD81, ELOVL4, COL10A1, TRERF1, S1PR4, HIVEP3, BCL11B, GDPD2, FBN2, PROK1, VWDE, SYTL5, CCDC3, PTPRD, PPP1R3A, RSPH1, FBLN2, HPGD, CSMD3, CCDC110,
CXXC4, ENHO, DLGAP1, CSPG4, NRIP3, CLDN22, TSPYL6, TH, MUC16, XKRX, MACC1, ANGPTL5, ZNF470, SAXO5, SYCE1L, VGLL3, CFAP90, CKMT1A, SCARNA2, ISG15, PLP1, KRT80, ITGA3, LEPR, CTSE,
RHCE, ENPP4, RBP2, TEX15, TAFA4, PLA2G3, UROC1, TMEM121, SEPTIN3, CD72, BEND6, CCND2, PCP4L1, FBXO24, ZNF628, RLBP1, BHLHE41, ZNF404, H2AC13, ZNHIT2, EFCAB5, SFRP5, TMC5, POM121L9P, TMOD2,
PDGFRA, BEST1, FOXD1, LRRC46, DLGAP5, MAMLD1, CD101, CXCL1, SPNS3, FSCN2, SBK2, NCR3, PCDHAC2, BBLN, COXFA4L2, ATP2B2, CAMK2A, CYP26A1, PLEK2, B3GNT7, KCNH6, PRSS23, PCDHGB6, CD79B, UGT1A6,
PCSK1N, MDFI, VNN2, HABP2, SPATA31H1, EFHD1, KIF17, ALOX12, ULBP1, TEX14, HOXC13, RUNX2, ATP8A2, FHDC1, IFI44L, RASGRP3, NTN3, DNAI3, IGFN1, AFAP1L2, GP2, B3GNT5, PHETA2, ATOH7, LINC02875,
UGT2B15, LILRB3, PSG1, GBA3, H2AC18, BATF, KRT12, RND3, GFPT2, CYP17A1, ARHGEF10, RTN1, ZFYVE28, IQUB, BICDL2, CNGA1, SLC25A48, MASP1, LTBP2, VILL, TEKT5, HMGCR, GGT5, PRDM6, C10orf95
